Organism: Homo sapiens
Source: Enrichr library LINCS L1000 Chem Pert
Set type: genes differentially expressed after treatment with a drug or compound
Resource: https://clue.io/

Up-regulated or higher (29):
- MELK (maternal embryonic leucine zipper kinase)
- NOTCH1 (notch receptor 1)
- MNAT1 (MNAT1 component of CDK activating kinase)
- CACYBP (calcyclin binding protein)
- EHD1 (EH domain containing 1)
- CD8B (CD8 subunit beta)
- CBFA2T2 (CBFA2/RUNX1 partner transcriptional co-repressor 2)
- C5 (complement C5)
- ARHGAP28 (Rho GTPase activating protein 28)
- GGCX (gamma-glutamyl carboxylase)
- CAPZA2 (capping actin protein of muscle Z-line subunit alpha 2)
- CLPX (caseinolytic mitochondrial matrix peptidase chaperone subunit X)
- DOCK9 (dedicator of cytokinesis 9)
- ABCG1 (ATP binding cassette subfamily G member 1)
- ATP6V1E1 (ATPase H+ transporting V1 subunit E1)
- OTOF (otoferlin)
- NAXD (NAD(P)HX dehydratase)
- HBB (hemoglobin subunit beta)
- ARHGAP32 (Rho GTPase activating protein 32)
- CA12 (carbonic anhydrase 12)
- VIPAS39 (VPS33B interacting protein, apical-basolateral polarity regulator, spe-39 homolog)
- BNIP3 (BCL2 interacting protein 3)
- TMEM109 (transmembrane protein 109)
- PARD3 (par-3 family cell polarity regulator)
- CRB1 (crumbs cell polarity complex component 1)
- IPPK (inositol-pentakisphosphate 2-kinase)
- ARHGAP33 (Rho GTPase activating protein 33)
- ATN1 (atrophin 1)
- ABL1 (ABL proto-oncogene 1, non-receptor tyrosine kinase)

Down-regulated or lower (24):
- CEBPE (CCAAT enhancer binding protein epsilon)
- CEND1 (cell cycle exit and neuronal differentiation 1)
- CTNND1 (catenin delta 1)
- CXCL13 (C-X-C motif chemokine ligand 13)
- DTX2 (deltex E3 ubiquitin ligase 2)
- DYNC1LI2 (dynein cytoplasmic 1 light intermediate chain 2)
- EIF3A (eukaryotic translation initiation factor 3 subunit A)
- EPS15 (epidermal growth factor receptor pathway substrate 15)
- GRB10 (growth factor receptor bound protein 10)
- HUNK (hormonally up-regulated Neu-associated kinase)
- HUS1 (HUS1 checkpoint clamp component)
- IPO7 (importin 7)
- MTMR2 (myotubularin related protein 2)
- NOP14-AS1 (NOP14 antisense RNA 1)
- NPM1 (nucleophosmin 1)
- NR3C2 (nuclear receptor subfamily 3 group C member 2)
- PAX4 (paired box 4)
- RBPJ (recombination signal binding protein for immunoglobulin kappa J region)
- RPAIN (RPA interacting protein)
- SEC22B (SEC22 homolog B, vesicle trafficking protein)
- SNU13 (small nuclear ribonucleoprotein 13)
- TADA3 (transcriptional adaptor 3)
- TUBB2A (tubulin beta 2A class IIa)
- UBE3C (ubiquitin protein ligase E3C)

Gene list: CPC016 HT29 6H-nicergoline-10.0
